Set: PKI-179
Species: Homo sapiens
Database: Enrichr library LINCS L1000 Chem Pert Consensus Sigs
Set type: genes differentially expressed after treatment with a drug or compound
Resource: https://maayanlab.cloud/sigcom-lincs/#/Download

Up-regulated or higher (241):
ABCA1, ABCC3, ADGRG6, AGR2, AHNAK2, AKAP9, AKT3, ALCAM, ALDH6A1, ALG13, AMDHD2, AMIGO2, AMOTL2, ANXA4, APOD, APOLD1, ARG1, ARMCX1, ASAH1, ASPN, ATP5MC2, ATP9A, BAZ2B, BHLHE41, BTG1,
C2CD5, CALCOCO1, CAMK2N1, CAMLG, CAPN3, CAST, CBX7, CCN2, CCNB1IP1, CCNG2, CD44, CD55, CDC42EP3, CDIPT, CDK19, CDK5RAP3, CEACAM6, CEBPB, CEP57, CIRBP, CLCN7, CREBL2, CRISP3, CRYBG1, CSGALNACT1,
CST1, CTSA, CTSK, CUL4B, CUTA, CXCL12, DDX17, DGLUCY, DHRS3, DST, DUSP4, DUSP6, EEF2, EFHC1, EFNA1, EGR3, EIF2D, EIF3D, EIF3F, EIF3G, EIF3H, EIF3L, EIF4A2, EIF4B, EMP1,
EPS8, ERBB2, ETHE1, FAXDC2, FBXW4, FGF13, FOXN3, FXR1, GALC, GATAD1, GCC2, GOLGA8A, GOLGA8H, GOLGB1, GPNMB, GPR137B, GPX4, GREM1, GRN, GSDMB, GSTZ1, HBP1, HDAC6, HDLBP, HEBP1,
HIGD2A, HMG20B, HMGA2, HPGD, HSD17B11, IGBP1, IGF1R, IMPDH2, IRS1, IRS2, ITGA3, ITGB4, ITGB5, JMJD1C, KCNN4, KLHL24, LETMD1, LGALS3, LTA4H, LXN, MAFF, MARF1, ME3, MET, MGAT4B,
MGLL, MID1, MLPH, MNT, MPDZ, MTMR11, MVP, MYC, MYO1D, MYO6, MYOF, NAP1L1, NAV2, NBR1, NEK9, NME3, NOP53, NOTCH2NLA, NPC2, NPDC1, NPIPA1, NT5E, NUPR1, OGT, OLFM4,
ORAI3, OXA1L, PABPC3, PABPC4, PAN2, PAPSS2, PARP6, PERP, PGAP3, PGGHG, PGLS, PIK3IP1, PILRB, PLA1A, PLCB4, PLEKHA5, POLD4, PPP2R5C, PRAF2, PROM1, PTCH1, PYGB, QPCT, R3HDM2, RABGAP1,
RAP1GAP, RETREG2, RGS10, RND3, RPL10A, RPL13, RPL13A, RPL36, RPS6KA2, RSRP1, SAT1, SEMA3C, SH3BGRL, SH3BP4, SH3YL1, SLC12A2, SLC16A6, SLC25A6, SLC35E2B, SLC67A1, SNCA, SOX9, SPATA20, SPG11, SPOCK1,
SPSB3, SQSTM1, SRPX, STX1A, SWAP70, SYF2, SYT1, SYT17, TCN1, TFPI, THBS3, TIPARP, TMC5, TMEM63A, TP53, TPCN1, TPP1, TRAF5, TRIOBP, TRIP6, TSC2, TSC22D1, TSPAN4, TSPAN8, TTC17,
TTC3, TUG1, UBXN1, VAMP1, VAT1, VPS13B, VPS13C, VPS41, VPS51, WDR13, WDR19, WDR45, WDTC1, ZKSCAN1, ZNF277, ZSWIM8

Down-regulated or lower (246):
ABHD3, ABHD5, ACAT2, ADI1, ADM, AFP, AGT, AK4, ALB, ALDOA, ALDOC, APOBEC3B, ARG2, ARPC5L, ASF1B, ASNS, ATAD2, AURKA, AURKB, BAG2, BIRC5, BNIP3, BTG3, BUB1, CA12,
CA2, CACYBP, CALR, CCDC86, CCNA2, CCNB1, CCNE1, CCT2, CDC20, CDC25A, CDC42, CDC45, CDC6, CDCA3, CDK1, CDKN3, CEBPG, CENPU, CENPX, CHORDC1, CKS1B, CKS2, CLU, COMMD8, COPS4,
COXFA4L2, CRYAB, CSTA, CTSC, CXCL10, CXCL8, CYB5A, CYCS, DBF4, DDIT4, DEF8, DHCR7, DLGAP5, DNAJA1, DNAJB1, DNM1L, DSCC1, DTL, EBP, EED, EGLN3, EIF4EBP1, EREG, EXO1, FABP5,
FAH, FAM107A, FASTKD3, FEN1, FKBP14, FOLR1, GABPB1, GAL, GBP1, GCH1, GCLM, GEMIN2, GGH, GINS1, GINS2, GINS4, GLIPR1, GLRX2, GRB2, GTF2A2, HIGD1A, HILPDA, HK2, HMBS, HMOX1,
HSPA14, HSPA4L, HSPA5, HSPA6, HSPB8, HSPE1, HSPH1, HYOU1, IDH3A, IDI1, IL32, ITGAE, JPT1, KIF18B, KIF20A, KPNA2, LAPTM4B, LCP1, LMNB1, LMO4, LPL, LRRC59, LSM1, LTF, LYZ,
MAD2L1, MAP2K6, MCM10, MCM6, MELK, MRPL13, MRPL19, MRPL39, MRPL42, MRPS12, MRPS7, MRTO4, MSMO1, MYBL2, MYCBP, NAT1, NCAPD3, NCAPH, NCBP1, NDC1, NEIL3, NME1, NXT1, ODC1, OIP5,
ORC6, P4HA2, PAK1IP1, PBK, PCOLCE2, PDSS1, PDZK1, PEA15, PEX3, PGAM1, PGC, PHGDH, PIR, PITX1, PKM, PLK1, PLOD2, PNO1, PNP, POLA2, POLE2, POLE3, POLR3K, POP4, PPID,
PPIF, PSAT1, PSMA2, PSMA3, PSMA4, PSMB3, PSMB6, PSMC3, PSMD1, PSMD11, PSMD12, PSMD14, RAB5IF, RAD51, RAD51C, RAD54B, RBP1, RFC3, RFC4, RFC5, RHOB, RIT1, RPA3, RRM2, S100A2,
SCRG1, SDC2, SDF2L1, SELENOT, SERPINH1, SFPQ, SHCBP1, SKP2, SLC2A1, SLC31A1, SLN, SNRNP25, SNRPA1, SNRPG, SPAG5, SPC25, SRSF3, SSR1, STIP1, STK17A, SUB1, SUV39H1, TCF21, TFRC, TIGAR,
TIMM17A, TIMM8B, TIPIN, TK1, TMEM100, TMEM14A, TMPO, TPM4, TPX2, TRIP13, TUBA3D, TUBA4A, TUBG1, TXNDC9, UBE2E1, UBE2S, UCHL3, VAMP8, VBP1, VRK1, ZNF274
